# CPC014 ASC 24H-BRD-K75081836-10.0

Organism: Homo sapiens
Source: Enrichr library LINCS L1000 Chem Pert
Set type: genes differentially expressed after treatment with a drug or compound
Resource: https://clue.io/

Up-regulated or higher (54):
ACTL7A, AKTIP, ALPK1, ANAPC5, ANK1, ATP6V1E1, ATXN10, BABAM2, BACE1, BECN1, BICD2, BIN3-IT1, BLNK, BLOC1S1, CACNB1, CACTIN, CACYBP, CAD, CASKIN2, CCHCR1, CD6, CDH6, CGREF1, CH25H, CMAS,
CREBBP, CREBZF, DGCR6L, DNPH1, DOCK5, DPY19L2P2, DYRK2, FBXO38, GABBR2, GAPDH, GNAS, GPR63, GYPA, HESX1, KNOP1, LINC00472, LPAR2, NPR2, NR3C1, PACSIN3, POP4, PPIA, PSMB10, ST6GALNAC2, TATDN2,
TBX10, TMEM50A, UTP25, ZNF768

Down-regulated or lower (41):
- ACTL8 (actin like 8)
- ASAP2 (ArfGAP with SH3 domain, ankyrin repeat and PH domain 2)
- ASGR1 (asialoglycoprotein receptor 1)
- ATP5MJ (ATP synthase membrane subunit j)
- BAD (BCL2 associated agonist of cell death)
- BCAT1 (branched chain amino acid transaminase 1)
- BMP3 (bone morphogenetic protein 3)
- CDC14A (cell division cycle 14A)
- CDC16 (cell division cycle 16)
- CES3 (carboxylesterase 3)
- CNPY2 (canopy FGF signaling regulator 2)
- DAXX (death domain associated protein)
- DDOST (dolichyl-diphosphooligosaccharide--protein glycosyltransferase non-catalytic subunit)
- DNAJC9 (DnaJ heat shock protein family (Hsp40) member C9)
- DTNB (dystrobrevin beta)
- DUSP26 (dual specificity phosphatase 26)
- DUSP4 (dual specificity phosphatase 4)
- EIF3G (eukaryotic translation initiation factor 3 subunit G)
- FERMT2 (FERM domain containing kindlin 2)
- FGF18 (fibroblast growth factor 18)
- G3BP1 (G3BP stress granule assembly factor 1)
- GDI2 (GDP dissociation inhibitor 2)
- GMNN (geminin DNA replication inhibitor)
- GRIN2A (glutamate ionotropic receptor NMDA type subunit 2A)
- HINT1 (histidine triad nucleotide binding protein 1)
- LSR (lipolysis stimulated lipoprotein receptor)
- MFSD1 (major facilitator superfamily domain containing 1)
- NEU2 (neuraminidase 2)
- NRF1 (nuclear respiratory factor 1)
- NRIP1 (nuclear receptor interacting protein 1)
- PDE4DIP (phosphodiesterase 4D interacting protein)
- RNF19A (ring finger protein 19A, RBR E3 ubiquitin protein ligase)
- SMARCD2 (SWI/SNF related BAF chromatin remodeling complex subunit D2)
- SPP1 (secreted phosphoprotein 1)
- ST8SIA3 (ST8 alpha-N-acetyl-neuraminide alpha-2,8-sialyltransferase 3)
- TALDO1 (transaldolase 1)
- TANC2 (tetratricopeptide repeat, ankyrin repeat and coiled-coil containing 2)
- TCF12 (transcription factor 12)
- TIMM17B (translocase of inner mitochondrial membrane 17B)
- TUBB6 (tubulin beta 6 class V)
- ZSCAN2 (zinc finger and SCAN domain containing 2)
